Organism: Homo sapiens
Source: Harmonizome dataset CMAP Signatures of Differentially Expressed Genes for Small Molecules
Set type: small molecule perturbation
Association: gene-small molecule associations by differential expression of gene following small molecule perturbation
Measurement: gene expression by microarray

Increased expression (97):
- KIF25-AS1 (KIF25 antisense RNA 1)
- ZNF277 (zinc finger protein 277)
- IKBKB (inhibitor of nuclear factor kappa B kinase subunit beta)
- PTX3 (pentraxin 3)
- B3GNT4 (UDP-GlcNAc:betaGal beta-1,3-N-acetylglucosaminyltransferase 4)
- CD6 (CD6 molecule)
- L3MBTL1 (L3MBTL histone methyl-lysine binding protein 1)
- PER1 (period circadian regulator 1)
- SLCO4C1 (solute carrier organic anion transporter family member 4C1)
- NCKIPSD (NCK interacting protein with SH3 domain)
- GNAT2 (G protein subunit alpha transducin 2)
- TAS2R1 (taste 2 receptor member 1)
- WIPI2 (WD repeat domain, phosphoinositide interacting 2)
- PTGFR (prostaglandin F receptor)
- FUT3 (fucosyltransferase 3 (Lewis blood group))
- MDM2 (MDM2 proto-oncogene)
- TUBA3C (tubulin alpha 3c)
- CACNB1 (calcium voltage-gated channel auxiliary subunit beta 1)
- GLRX3 (glutaredoxin 3)
- PLAC4 (placenta associated 4)
- KRTAP1-3 (keratin associated protein 1-3)
- KRIT1 (KRIT1 ankyrin repeat containing)
- FGB (fibrinogen beta chain)
- RTEL1 (regulator of telomere elongation helicase 1)
- RFX3 (regulatory factor X3)
- ADAM5 (ADAM metallopeptidase domain 5 (pseudogene))
- ADAMTS9 (ADAM metallopeptidase with thrombospondin type 1 motif 9)
- GRM4 (glutamate metabotropic receptor 4)
- RCAN1 (regulator of calcineurin 1)
- CPA2 (carboxypeptidase A2)
- MBD3 (methyl-CpG binding domain protein 3)
- INO80B (INO80 complex subunit B)
- CCL23 (C-C motif chemokine ligand 23)
- NRN1 (neuritin 1)
- MVD (mevalonate diphosphate decarboxylase)
- CFHR4 (complement factor H related 4)
- HSPA6 (heat shock protein family A (Hsp70) member 6)
- SND1-IT1 (SND1 intronic transcript 1)
- IQCE (IQ motif containing E)
- FLJ11292
- IRF4 (interferon regulatory factor 4)
- MON2 (MON2 regulator of endosome-to-Golgi trafficking)
- CSN2 (casein beta)
- IL1RN (interleukin 1 receptor antagonist)
- ELOVL5 (ELOVL fatty acid elongase 5)
- ARC (activity regulated cytoskeleton associated protein)
- SLC24A3 (solute carrier family 24 member 3)
- GPER1 (G protein-coupled estrogen receptor 1)
- ACSBG2 (acyl-CoA synthetase bubblegum family member 2)
- CLTA (clathrin light chain A)
- N4BP2L1 (NEDD4 binding protein 2 like 1)
- ITPR3 (inositol 1,4,5-trisphosphate receptor type 3)
- JPH3 (junctophilin 3)
- EPB41L3 (erythrocyte membrane protein band 4.1 like 3)
- FBXW10B (F-box and WD repeat domain containing 10B)
- COL1A1 (collagen type I alpha 1 chain)
- IGL (immunoglobulin lambda locus)
- MDFI (MyoD family inhibitor)
- NID1 (nidogen 1)
- TRIM49 (tripartite motif containing 49)
- ISG20 (interferon stimulated exonuclease gene 20)
- TP63 (tumor protein p63)
- FGFR1 (fibroblast growth factor receptor 1)
- KLRB1 (killer cell lectin like receptor B1)
- TAPBPL (TAP binding protein like)
- ITIH2 (inter-alpha-trypsin inhibitor heavy chain 2)
- LINC00652 (long independently transcribed non-coding RNA 652)
- C8A (complement C8 alpha chain)
- RGS12 (regulator of G protein signaling 12)
- RUNX1 (RUNX family transcription factor 1)
- PCOTH (prostate and testis expressed opposite C1QTNF9B and MIPEP)
- GABRP (gamma-aminobutyric acid type A receptor subunit pi)
- FFAR2 (free fatty acid receptor 2)
- MEF2C (myocyte enhancer factor 2C)
- THAP3 (THAP domain containing 3)
- EDN3 (endothelin 3)
- LPAL2 (lipoprotein(a) like 2 (pseudogene))
- TMT1A (thiol methyltransferase 1A)
- GSTA3 (glutathione S-transferase alpha 3)
- PDIA2 (protein disulfide isomerase family A member 2)
- MALL (mal, T cell differentiation protein like)
- SLC30A3 (solute carrier family 30 member 3)
- ETNK2 (ethanolamine kinase 2)
- TBX6 (T-box transcription factor 6)
- PRB1 (proline rich protein BstNI subfamily 1)
- MAGEB2 (MAGE family member B2)
- MEAK7 (MTOR associated protein MEAK7)
- LAMB4 (laminin subunit beta 4)
- MPP3 (MAGUK p55 scaffold protein 3)
- LILRB3 (leukocyte immunoglobulin like receptor B3)
- MPPE1 (metallophosphoesterase 1)
- OMG (oligodendrocyte myelin glycoprotein)
- CBFA2T2 (CBFA2/RUNX1 partner transcriptional co-repressor 2)
- RUSC2 (RUN and SH3 domain containing 2)
- FRMPD1 (FERM and PDZ domain containing 1)
- MX1 (MX dynamin like GTPase 1)
- TPP1 (tripeptidyl peptidase 1)

Decreased expression (97):
CEP70 ZDHHC18 CPSF7 RNF126P1 SUV39H2 ANO10 UBOX5 ZNF557 SMU1 CLDN4 AP4M1 ZNF141 SYNC TCTN1 BRIP1 BEX4 QTRT1 RBL1 IDI2-AS1 CAPN1 DCAF13 BCL2L2 GATC EDAR ARSB
RNF31 SCYL2 RWDD3 CEP85 SLC20A2 CD82 MOCS3 TEAD3 PDE6B ECHDC2 PARP12 SLC19A2 NFE2L3 LIME1 ABCC4 GTF2I PHC1 RNF170 SLC38A12 ALKBH4 LSM14B HOXB2 ABITRAM RNF146 CLDND1
PECR TMEM51 ANKZF1 GTF2A1 AKTIP MANBA HSD17B8 LIN7B C1orf56 CSTA FERRY3 FOXA1 EAF2 SDC3 PCDHB3 GSTA4 EEF2KMT ERN2 MEIS1 CLK1 FAM169A DFFB CDC37 NNT KBTBD4
RPGR DAPK3 DBNDD1 CYP20A1 PITX2 MRM1 MAGEH1 SUZ12P1 LOC257152 ZNF804A MBTPS2 IGFBP6 KIF23 B4GALT2 BAX SLC12A8 CHCHD3 ZNF331 OSGEP LYRM9 PTPRG FANCE

Gene list: proxyphylline-6494
